# GGH

Organism: Homo sapiens
Source: CM4AI KOLF21J CRISPRi Gene Perturbation Atlas, Harmonizome

Up-regulated genes (201):
ABCA6, ACKR1, ACTR3, ADH1A, AGXT2, ALDH3B2, ALKAL1, ALOXE3, AMN, ANGPTL8, ANKRD40CL, ARL14EPL, ASB15, ASB9, ASCL2, ATP13A4, B3GNT5, BARX2, CA14, CALHM1, CANX, CAPN14, CARD18, CCDC195, CCR8,
CD274, CD8A, CDH18, CDSN, CES4A, CFAP107, CHRD, CNGA3, CSAG1, CSF3R, CSTF2T, CTRB1, CXorf65, CYP17A1, CYP1A1, CYP4A22, DCAF6, DEFB107B, DIRAS3, DNASE1L2, EFL1, EGR1, EIF2S3B, EIF6, ELOVL2,
ENDOU, ERICH4, ETNK2, EXOC1L, EYA4, F2RL2, FABP1, FAM135B, FAM167A, FAM220A, FFAR4, GALNT15, GC, GIGYF2, GJC2, GLO1, GLYATL1B, GMNC, GPR179, GPX1, GSTT4, H4C15, HAO1, HBZ, HEPACAM,
HGFAC, HINT3, HLA-DQA1, HMGCLL1, ICAM2, IFT22, IGFL2, IL18RAP, IL26, IL37, KDELR3, KLRF1, KRT3, KYAT3, LAMB3, LHX2, LRRC72, LRRD1, LRSAM1, LY6G5C, LYZL6, MAG, MBTD1, MFF, MGAM2,
MMP12, MRPS18A, MS4A14, MS4A18, MUC17, MYOZ2, MYZAP, MZB1, NECTIN4, NEK3, NPR3, NT5C1A, NT5C1B, NUDT1, NUTM2A, NXF2B, NYX, OASL, OC90, ODAD3, OLAH, OR11G2, OR52E5, OTOP3, OTP,
P2RX2, PCMTD1, PCTP, PF4V1, PGBDF, PNMA3, PNMA5, POFUT2, POTEA, POU4F1, PRDM1, PRODH2, PRSS33, PSMB4, PTGER4, RBMS3, RGR, RGSL1, RIT2, RLBP1, RPS6KA6, RS1, RSAD2, RXRG, SAMD7,
SBK3, SFTPB, SIGLECL1, SLC25A52, SLC26A1, SLC26A2, SLC43A1, SLC45A2, SLC6A1, SMKR1, SP5, SP7, SPACA4, SPATA46, SPMIP1, SPRR1B, STK16, SULT1C3, TAS2R5, TBC1D3B, TDRD9, TEX48, THEMIS, TMPRSS12, TNFRSF14,
TOGARAM2, TOLLIP, TOMM22, TREML2, TREML4, TRIM7, TSPAN16, TUBB1, UGT2B7, UMODL1, UTP14A, WDR97, WNT11, WT1, XPNPEP2, XRCC5, YPEL4, ZFP90, ZFP91, ZFPM1, ZNF251, ZNF257, ZNF275, ZNF280D, ZNF726,
ZSWIM2
